# Pro-HBsAg (hepatitis B virus surface antigen) expression genes in HepG2-NTCP1 HBV Cas9

Organism: Homo sapiens
Source: BioGRID ORCS
Library: CRISPRn (Helliwell, 2018) (CRISPRn, knockout, Cas9)
Format: Pool, phenotype screen
Genes scored: 19049
Analysis: RSA
Hit criterion: Score.1 (Log2) < -1.018 AND Score.2 (RSA) < -4.94
Study: Hyrina A (2019), PMID 31801065

authors stained Hep-G2(HBV) cells with an HBsAg antibody and sorted into high HBsAg and low HBsAg populations|enrichment of sgRNA-targeted genes was compared between populations expressing high and low levels of HBsAg.  This analysis identified 22 genes that appeared to promote HBsAg expression ("pro-HBsAg")

Hits (22):
- ZCCHC14 (zinc finger CCHC-type containing 14): Log2 -1.73
- NXT1 (nuclear transport factor 2 like export factor 1): Log2 -1.71
- PDCD10 (programmed cell death 10): Log2 -1.48
- NXF1 (nuclear RNA export factor 1): Log2 -1.35
- MIA3 (MIA SH3 domain ER export factor 3): Log2 -1.31
- PEX26 (peroxisomal biogenesis factor 26): Log2 -1.27
- ASCC3 (activating signal cointegrator 1 complex subunit 3): Log2 -1.25
- IER3IP1 (immediate early response 3 interacting protein 1): Log2 -1.21
- ENY2 (ENY2 transcription and export complex 2 subunit): Log2 -1.18
- MYLIP (myosin regulatory light chain interacting protein): Log2 -1.16
- PEX12 (peroxisomal biogenesis factor 12): Log2 -1.16
- EIF3K (eukaryotic translation initiation factor 3 subunit K): Log2 -1.14
- EIF3L (eukaryotic translation initiation factor 3 subunit L): Log2 -1.14
- SSR2 (signal sequence receptor subunit 2): Log2 -1.1
- TMEM167A (transmembrane protein 167A): Log2 -1.1
- RANBP1 (RAN binding protein 1): Log2 -1.09
- PEX6 (peroxisomal biogenesis factor 6): Log2 -1.08
- RC3H1 (ring finger and CCCH-type domains 1): Log2 -1.07
- SSR3 (signal sequence receptor subunit 3): Log2 -1.07
- PEX3 (peroxisomal biogenesis factor 3): Log2 -1.05
- TRIP4 (thyroid hormone receptor interactor 4): Log2 -1.04
- ZFR (zinc finger RNA binding protein): Log2 -1.02

Cells: HepG2-NTCP1 HBV Cas9 (Hepatitis B virus genome integrated cell line)
Setup: Timecourse, 10 Days
Phenotype: response to virus
